Organism: Homo sapiens
Source: Enrichr library LINCS L1000 Chem Pert
Set type: genes differentially expressed after treatment with a drug or compound
Resource: https://clue.io/

Up-regulated or higher (42):
ADH5 APLNR ARFGAP1 ARHGEF2 BATF BGN C5 CACYBP CBFA2T2 CCL25 CDC14B CEP76 CIZ1 CLPX CLTA CNTFR DNAJC2 DSG2 ERC2-IT1 FAM50A GYG2 IGFBP1 ILK IMPG1 MAP2K2
MTMR7 NAXD NBR1 NCR3 NOTCH1 PGM1 PRDM10 PRDM16 PROS1 PTPRC RNH1 TPD52L2 TRAP1 YME1L1 ZNF821 ZNF83 ZNF862

Down-regulated or lower (46):
BUB1B, DNAI2, KAZALD1, PMS2P3, ASB4, DNASE1L1, CCL5, IFNA2, DOCK6, GAS2, GPATCH8, CD163, CREB3L1, TMEM132A, ATXN7L1, NR0B1, TBC1D1, KLHL35, IL21R, CNPPD1, FUBP1, ANKRD1, ITGA8, PAPPA2, ADRA1A,
PHC1, CD86, PLEKHH3, CALM1, EID1, ALMS1, ATG9A, AAK1, NR0B2, CD8A, GOSR1, IFI44L, CDKN2A, KDELR2, KRT5, ABCA5, IL16, CHRM2, GPX3, ELOC, NPR2

Gene set: CPC005 HT29 6H-rhodomyrtoxin b-10.0
